# NTRK3 knockdown 96h A375

Organism: Homo sapiens
Source: Enrichr library L1000 Kinase and GPCR Perturbations
Set type: genes differentially expressed after knockdown, knockout, mutation or overexpression of the named gene
Resource: https://clue.io/

Up-regulated or higher (300):
AATF, ACOXL, ADAM30, ADAMTS2, ADAMTS7, AGBL3, AGRP, AKIRIN2-AS1, ALAS1, ALKBH4, ALX3, ANKMY1, ANKS1B, ANP32CP, APOE, AQP2, ARAP1, ARHGAP1, ARHGAP24, ASB4, ASCL2, ATG4B, ATP8B3, ATXN3L, AVPR1A,
BLZF1, BMP3, BMP8B, BRWD1, C10orf95, C5AR2, C6orf47, CACFD1, CAPN10, CASR, CCDC121, CCDC85C, CDH20, CDK13, CDK5R1, CDKL1, CDKN2D, CENPO, CEP41, CER1, CHD4, CHRNB4, CHRND, CHRNE, CLCA3P,
CNGB1, CNTN6, COQ6, CPLANE2, CRHR2, CSF2, CYP2U1, CYSLTR1, DBR1, DDX24, DELEC1, DENND6B, DHRS12, DHRS7, DHX29, DKFZP434A062, DRD3, DRD4, DYNC1LI2, EDN2, ELAC2, EML2, EPS15L1, ERCC3, ESRRA,
EXTL1, FARP2, FAT1, FGF21, FLJ13224, FOXD3, FSCN2, GABRQ, GADD45GIP1, GAK, GARNL3, GATA2, GCM2, GIPR, GLRA3, GNAT1, GNRH1, GOLGA1, GPR157, GPR25, GPR31, GSC2, GTPBP1, GTPBP10, GUCY1A2,
H3-4, HCG9, HCRTR1, HEATR1, HEXA-AS1, HIC1, HNF4G, HTN3, IFNA10, IFNA16, IFNA5, IFNA6, IFNA8, IFNW1, IGHV5-78, IKBKB, IL12A, IL18BP, IL4, IL4R, IL9R, ISG20L2, IST1, JAK3, KCNC2,
KCNH6, KCNJ1, KDM2A, KISS1, KLHL21, KSR1, LCOR, LETM1, LGI2, LINC00472, LINC00588, LINC01558, LMNA, LOC100131825, LOC100134713, LOC51145, LRRC41, LTK, LYPLA2P1, LZTS1, MAEA, MAGEB3, MAMLD1, MAPK4, MAU2,
MCF2, MEAK7, MED25, MIA2, MLL4, MORC1, MPIG6B, MROH7, MRPL41, MRPS18C, MS4A2, MUS81, MYCT1, MYO7B, NAT8B, NBPF10, NCR3, NDE1, NELFA, NEU3, NFKB2, NIT1, NOP14-AS1, NOS2, NPHP1,
NPHP4, NPHS1, NR5A1, NTN3, NUDT7, OMP, OR12D2, OR2F2, OR7A10, OR7E87P, OSBPL7, OSGIN2, OTUD4, P2RY4, PAPOLB, PAQR5, PAX4, PCDHB17P, PCDHB8, PCDHGA11, PDE6C, PDE7B, PDZD7, PKD2L2, PKDREJ,
PLA2G2F, PLA2R1, PLEKHH3, PMS2P4, POFUT2, POLR2A, PPARA, PPIA, PPP2R5A, PRDM11, PRR14, PRRC2C, PTENP1, PTPN21, PTTG2, PUF60, PVT1, QPCTL, RABEP2, RAPSN, RARS2, RBM12B-AS1, RBMXL2, RFPL1, RGR,
RHEB, RNF185, RNF32, RNF40, RPA4, RPAIN, RPLP2, RPS13, RPS24, RPS6, RSPH6A, RSRC2, RUNX2, SAA3P, SAFB, SCAND2P, SH3BP2, SHH, SIGLEC8, SLC13A2, SLC22A13, SLC25A42, SLC2A4, SLC4A10, SLC7A4,
SLC9A1, SLC9A3, SNTB2, SNX29P2, SOX30, SPATA6L, SRRM2, STAMBPL1, SYMPK, TBXA2R, TEX12, TICAM1, TNIP2, TNR, TP53AIP1, TRADD, TREX2, TRIM46, TRIO, TRMT61A, TRPC5, TRPM1, TSSK1B, TTLL3, UNC5C,
USP2, USP53, VPS33A, VSTM4, VSX1, VWA7, WDR25, WNT1, WNT6, XCR1, YY1, ZBTB33, ZBTB7A, ZBTB7B, ZNF355P, ZNF41, ZNF442, ZNF460, ZNF549, ZNF674, ZNF770, ZNF81, ZPR1P1, ZSCAN32, ZZEF1

Down-regulated or lower (300):
PIN4, CYP2B6, KRT83, NCKIPSD, TARBP2, THOC7, GCNT4, TSPAN6, BUB1, RPL7A, OR10C1, ZNF695, GTF2H1, MRPL9, HP1BP3, RRH, LOC100129250, PCIF1, CCT8L2, CRTAP, SNX6, PARP1, EIF2B3, RAB40AL, SLC25A14,
MTERF4, GRM6, SGF29, NDUFAF5, PFDN4, API5, NRAS, DPH5, GDAP2, MPP2, GNAO1, PPBPP2, EPB41L5, ZNF197, ATP5PO, RPS27, BRAF, UBC, TFDP3, TBCA, LSM5, PATZ1, CCNB2, SOX2, NUBP2,
ONECUT1, RABL3, RPS4X, CDH6, CDC23, CBX8, SIRT5, MYCNOS, SAP30, SMAD5-AS1, SGCD, CACNG5, DCUN1D2, RUNDC3A, CLSPN, LY6G5C, VAMP5, OGFOD3, CHRNA10, N4BP3, MRPL20, UBE2B, TMPRSS5, TEX13A, COPS2,
ACTR8, RPL30, MAGOH, YIPF6, WNT7A, OSER1, RPL26L1, PPP1R2C, TCF7, QKI, CADM3, CUL2, MPL, KCNK13, BSN, MTMR8, GAD2, MRPL12, TCP10L, PCMT1, KLHL22, MYBPC3, C16orf95, RPL31, TAAR5,
THOC5, VENTX, TMCO1, KRTAP2-4, TOMM22, AKAP6, EXD2, RPL32, CAMTA1, RAP1A, HARS1, FOXE3, KRT38, CNIH1, RPL27, MAT2A, PLA2G3, CRB1, PSME2, SCN10A, GAPDH, AGFG2, DRICH1, PPFIA2, KCND3,
ATG10, ERC2-IT1, LOC145678, B4GALNT1, ZNF16, ST7L, HTR5A, RPL34, CZIB, IL21, SPCS3, KLK13, LDHC, ADAM23, ADI1, CHD2, ERCC4, GCGR, ACOT9, ST13, KLK15, NDUFB6, AP4S1, ELP6, PGRMC1,
SLC11A2, SSX7, MOGAT2, TEX41, CDC25C, ACP1, GLMN, RPS10, HDAC2, NDUFB3, ADAM5, SLC24A1, EMILIN2, ADRA2B, HYDIN, PFDN1, TUB, NAGA, GNL3LP1, PRPF38B, PDE11A, IFT52, HIKESHI, TKT, FBXW10B,
SLC66A1, TMEM242, PPEF1, RSU1, NUBP1, ZNF32, RPS3A, EYA3, EXOG, HINT1, P2RX3, GPR63, MAP2K5, CDK7, SLC5A7, RPL41, PHF7, GEMIN8, CCDC177, GCAT, DBF4B, TBPL1, INKA2, MECR, HSD17B3,
PPP1CB, CHAT, IQSEC3, BRSK2, TRHR, GSN-AS1, SBSPON, CFL1, CACNA1B, ATP1A3, TRMO, ANGPT4, KCNJ14, RNH1, ADSL, OR6A2, PLAA, USP29, OPRK1, PRKAG2, DFFB, UROS, CACNB4, TSPY1, SNRPN,
TUBA8, KMT5A, GGCX, LGALS1, ATP5PB, COTL1, PPP2R3C, UBE4B, TSC22D2, PNPLA4, EXOSC7, DMAC2L, ASAH1, ZMYM4, MRTFA, TM2D1, ITGAE, CORT, ZFYVE9, DCXR, HDAC6, SLC19A1, NRDC, PNLIPRP1, DLX4,
MSL3, RWDD1, GAB1, EMC1, TMA7, RPL9, ZNF205-AS1, HTR3B, LILRA6, HCN4, PRDM9, ILRUN, EMC9, ODAD2, KRT35, ZBED8, NR6A1, RNF31, KCNA2, RPS14, HRH2, RPSA, METTL22, ACKR2, DPY19L1,
CD44, AFF2, RANBP9, CDKL3, SCP2, MRPL33, CPSF6, CRYGC, HPSE2, PHYHIP, FBXL5, EPHB2, ASPSCR1, PPP2R2B, RBMS2, ZC3H7B, TAS2R3, MSI1, SETDB1, CDC27, CGRRF1, TRD, SP4, RPS20, CRYGD
